# SCYL1 KNOCKDOWN HUMAN GSE57646 SAMPLE 1963

Organism: Homo sapiens
Source: KEA3, kinase perturbations GEO library
Content: genes that change after a single kinase is perturbed (GEO study)

Genes (296):
DAPP1, LRRCC1, TFPI, SHE, KATNBL1, KRTAP5-10, PRR25, PGPEP1L, OTUD6B, POMZP3, CCDC42, GKN1, ROPN1L, CNKSR2, GALP, PHOX2A, DHDH, KDR, CD300C, HOGA1, KRT37, WFDC12, EDDM3A, PCDHB12, ANKRD45,
ERP27, ZNF208, KRT33B, CEACAM5, CEP112, CAMK1G, MOS, SPRN, MATN4, ZNF100, APOOL, CFAP100, KRTAP9-9, MAP2K4, TNNT2, NKAIN4, KLB, ACTL7B, ACSL5, HES3, PTGDR, KRTAP5-1, ZNF254, CSTA, NEXMIF,
TCTN2, CD300LF, CDSN, CD1E, CNTN5, MARCHF11, HKDC1, ZNF480, EFEMP2, KRTAP10-1, MPPED2, SH3TC1, SNX33, NLK, PGF, PHOX2B, FIGN, CPOX, PRAMEF2, TNP1, MAP3K19, GPR61, ZNF141, DMRTA2, TCHHL1,
PLAC9, PLAC4, LSP1, C10orf53, VSIR, BEST4, CLSTN2, SOX2, SRL, DDX4, FPR2, GRAMD2A, BCL2, GSTA3, AKAP3, ADAM30, SOX5, CCL11, FEV, RUNX3, PLAAT4, ANKS4B, SHISA3, ZNRF4, CCZ1,
SPI1, KRTAP21-2, ZNF488, SAGE1, HOXB9, ATF3, IRX1, CNGB1, GPD1, CCDC110, CPLANE1, KRTAP4-2, XIRP2, ZP4, GLUD1, HOXB1, MXRA5, PRPS1L1, FGF19, NPS, PTEN, PIGX, PCDHB7, CST5, PYDC1,
CHI3L2, TMEM132E-DT, ISX, UHMK1, ASPHD2, GALNT5, AGA, MBNL3, EPHX4, GPR37, TFEB, CSH2, NANOS3, VENTX, KRT1, RLN1, ZNF675, ADAMTSL3, SCTR, TIGIT, PABIR1, GABARAPL1, TMEM74, IQCF1, FFAR4,
LCE3C, ZNF17, TKTL1, STH, HCN3, CCL3, SPACA3, LCE2D, ANTXR2, KRT73, SEZ6, CDHR4, TGM5, ANXA1, ECM1, ANKRD42, KRTAP27-1, OLFM4, DCAF4L2, ZNF671, DMBT1, MMP16, CALCA, PIGR, JAKMIP1,
APOA1, STOX2, SPRR2F, PCP4, GSTM5, CCL1, REC8, CPA6, EXTL1, ZNF257, S100B, EFCAB12, OLFML2A, CPLX3, ZNF132, LRRC4, ERAP2, STUM, KRT23, C4orf46, XCR1, KRT25, KRTAP1-5, TIFA, CSN2,
CNTNAP4, RBM43, KRTAP24-1, CCNB3, HEY1, AMDHD1, FGFR1OP2, TMEM98, CEACAM16, CDK11A, ELFN2, OTOP2, CALML4, MTCL3, PCDHB5, HTN3, SYCP2, MT1E, MC4R, KRTAP15-1, KPRP, LINC01587, ATP13A5, TEX44, ACSBG1,
PRDM5, TEKT1, RAMP2, SGSM1, TMEM176A, PTGS1, LCT, ZNF444, KRTAP19-2, ITPKB, TEX15, MAP3K15, DCSTAMP, ZNF714, BCO2, THPO, PMP22, PVRIG, FCN2, SCYL1, FASTKD3, CST6, MT1H, SPATA18, MEIS3,
NUP62CL, CRYBG3, IGFL4, ANKFN1, S100A4, CIMAP1B, RCSD1, PCDHB14, CPEB4, VSIG2, FGF8, ELOA3P, KRT74, C1QTNF9, DAPL1, AKAP9, GADL1, BRS3, WFDC13, CCNL1, TP53INP1, GLYATL2, SYT1, IL36RN, C11orf87,
KRT82, OGN, TAC4, PCDHB13, POM121C, IL17B, CSRP2, BTNL8, HYAL4, CLPSL2, UBA7, CXCL3, HOXD10, ULBP1, IL25, ASB4, CAVIN2, SNX20, GRB14, LYG1, NPPA
